Organism: Homo sapiens
Source: Harmonizome dataset LINCS L1000 CMAP Chemical Perturbation Consensus Signatures
Set type: small molecule perturbation
Association: gene-small molecule associations by differential expression of gene following small molecule perturbation
Measurement: gene expression by L1000 assay

Increased expression (279):
ITM2C, DIDO1, KREMEN2, SRPK3, HIF3A, CNR2, SOSTDC1, PSMD1, PPP6R3, EIF3I, NDUFS3, KCNN3, PSMA7, ADAMTS13, NECAP2, ZNF507, EMILIN1, MED9, ATP5F1B, PRDM12, GRIN2C, HAUS5, TPX2, OGFR, GALNS,
ACTR5, SECTM1, GALR3, ADRM1, DHX35, SIRT6, MKI67, PKMYT1, CAPZB, UNC5B, TAF12, GID8, INHBC, PRODH, ADTRP, DDOST, DLX2, HIVEP3, AAAS, FXYD1, BAZ1B, ARL3, LLGL2, BCL2L10, C1orf35,
IK, UCKL1, BEST2, NCAPD2, NDUFB8, SLC7A4, PSMD3, ZFP36L2, DGKG, CXCR5, MCM10, MIS18A, DRD5, RNF114, SNRNP25, ANGPT4, COL9A3, POLR2C, USP13, DHTKD1, TPD52L2, FAU, PRORP, KCNH2, DNAH6,
DPF3, GTF2A1, ART1, RAC2, NOC2L, P4HB, GRHPR, PPP2R5D, NCR3, MYOG, INA, GNAI2, CCNP, GAL, CRELD1, CENPA, AAMP, CDC6, CRYGA, TYW1, MYL1, DDX27, CALB2, ELOA, UBA52,
UPF1, HLA-DOA, VSTM4, IMPDH1, SULT4A1, FKBP15, NXPH4, OTUB1, CFAP20, REEP2, TRNAU1AP, SLC2A11, HOXC11, ECE2, LOXL3, PRPF6, HSPB1, ABT1, FKBPL, PDCD5, SNAP29, CDC123, CCR4, FAM90A1, VAMP5,
HMX1, ARHGAP25, CDK5, RPS20, DSCR4, PCNT, WRAP53, CD300C, GUCA2B, SNRPA, CPLANE2, DDX49, IFNA4, LINC01587, AGPAT1, CCND3, NAB2, SLC2A4RG, EPB41, PDE6A, CSH1, GH2, TERF2IP, PDK2, CTDP1,
APLP1, HEXIM1, SDF4, SEC14L5, SZRD1, MVB12B, DHX16, PKD1, EDF1, POLR2L, CYLC1, MAPRE2, AVPR2, MAGOH, GCK, SIRT4, SIT1, RPA2, IGFALS, ZNF280A, SNRNP40, ISOC2, IFNA17, MLNR, DLEC1,
COX6A2, CWF19L1, AHDC1, RFC2, EDN3, DOP1B, GSK3A, PLD3, AP3B1, DHX38, CCHCR1, GUCA2A, MYO1C, GS1-600G8.3, SH3BP1, H1-4, UBE2S, GDF9, ZNF384, FAF1, USP39, ZNHIT1, CNTNAP1, HDHD5, COX8A,
DOC2B, AP2S1, PNMA8A, GUK1, TEDC2, CLTCL1, H2AC13, A1CF, ADISSP, PUM1, SMAD5-AS1, DBP, NELFCD, AMPD2, YWHAH-AS1, XCR1, SLC5A5, TUBGCP2, IFNA14, H1-3, H1-2, MAP7D3, SDS, IFNA10, KHK,
ZNF207, LDB1, CAMK2G, CCDC9, SPATA6L, SOD1, RAB5C, DLK1, ERLIN1, ARMC7, CHIA, PSMC4, NDN, GPR153, GNRHR, TTC21B, TK1, RAD51C, KIRREL1, VCP, OR7E24, SGTA, S100B, GNL2, RDH16,
ILK, GFOD2, CREG1, KPNA6, ARPC1A, ACHE, RPS6KB2, ZW10, SIVA1, GPR88, TSHB, MS4A12, ADAMTS12, RECQL4, MMP11, CEP250, RBMS1, UTP6, MAST1, MAPK14, G6PC2, ATOH1, REM1, AMH, OAZ2,
ALAS1, LINC00474, CCDC15, SAE1

Decreased expression (260):
SOS2, BAZ2B, TRIB1, SUPT7L, PTBP2, GOLPH3, AGFG1, SEH1L, SULT1C2, MAP4K3, EIF4E, ENC1, ENTPD4, ALG13, RDH11, PRPS2, AP5M1, FOXN3, C1orf56, RTRAF, RASAL2, KATNBL1, EOGT, HIF1A, MGAT2,
E2F3, DENR, SHLD2, PPP4R1, FZD3, BICD1, NAMPT, SMS, IRS1, SLC30A9, CXCL2, GSDME, RHOQ, QKI, KLHL2, DUSP4, USP32P2, LY75, SLC4A7, TTC9, MAP2, ZNF443, MTMR2, BBIP1, SGPL1,
GEMIN8, IL15, MARCKS, IPCEF1, KCNK1, KHDRBS3, TNFRSF9, NEAT1, BMAL2, ZNF112, ADO, TIMM9, RDH14, NRIP1, KRAS, TMX1, GPRC5B, CREB5, LAMC2, RGS17, TM4SF1, SLC12A8, AREL1, GOLT1B, SAV1,
L2HGDH, CHM, VAPA, SMAD2, PKD2, MAP4K5, TOGARAM1, TAOK1, DNM1L, STS, PPM1B, LIN7A, RMND5B, ATRX, BHLHE40, STX6, SP2, NUDT4, TMEM106B, PIEZO2, NEDD9, POLI, JRKL, SGSM2, ARID5B,
CD55, HPRT1, TSBP1, ODR4, IFRD1, ETAA1, IBTK, ANGEL2, ATP8A1, PANK2, PHLDA2, ABCA5, OXCT1, RAB28, GRK4, PHF11, FAM3C, LCMT2, SRR, YIPF4, BACH1, RB1CC1, WWP1, NCF2, SINHCAF,
MAP3K9, ARF6, VPS13A, TOPBP1, NAB1, DRC8, ATMIN, QPCT, BAG5, IER3, PMS1, SCRN3, HMGN4, MAPK1IP1L, TRAPPC2, RCOR3, PIK3C2A, MLH3, CEP68, PDE1A, CCDC90B, TASP1, NEIL1, TMEM50A, EXD2,
USP46, PRDM5, AFDN-DT, NOTCH2NLA, BMAL1, LYPD1, PHLDA1, CCNB1IP1, RAP1A, NCBP3, PNPLA4, RERGL, CILK1, VCPKMT, DPYSL3, OGG1, TSEN2, ATP11B, VPS13C, CRIM1, PANK3, STK38L, SHC3, VLDLR, APPBP2,
FRMPD4, DUSP5, ADAM17, SLC25A16, TECPR2, FABP4, TTC19, ARB2A, UBXN2B, ARAP3, ADAMTS5, ARHGAP26, OTUD4, LZTS3, RGS7, IL20RA, CDH18, LINC01565, METTL18, ADARB1, NUDT13, VEGFA, NTAQ1, SMAD3, BCAT1,
GID4, PCNX4, CTNNA2, TANC2, CHD1, SPG11, SLC19A2, SKIC3, DDX11, TMX4, MUC1, TMEM184C, C1D, SLC38A6, WDR43, HOMER1, NEMF, CAPZA1, VGLL3, MAP3K8, SOCS3, ACSL4, GNG10, LAMB3, TCHH,
PGGHG, ANKRD1, TARS1, CAPRIN2, C5orf22, AHR, MSANTD2, AGA, MED4, FOSL2, AVIL, NCKAP1, IRAK1, HTR5A, FGF12, CCN2, CAMSAP2, G3BP1, AMIGO2, RAB5A, USP22, SLC37A1, BHLHE41, PDCL, ZNF318,
ZNF639, CXCL8, APPL1, KLHL3, SLC25A46, ZFYVE26, KRT14, CCL15, HKDC1, GDAP2

Set: BRD-K42016545
